Set: CPD002 MCF7 24H-acitretin-10.0
Species: Homo sapiens
Database: Enrichr library LINCS L1000 Chem Pert
Set type: genes differentially expressed after treatment with a drug or compound
Resource: https://clue.io/

Up-regulated or higher (90):
- NREP (neuronal regeneration related protein)
- AP1S1 (adaptor related protein complex 1 subunit sigma 1)
- ADH5 (alcohol dehydrogenase 5 (class III), chi polypeptide)
- EPAS1 (endothelial PAS domain protein 1)
- RAC2 (Rac family small GTPase 2)
- ZNF83 (zinc finger protein 83)
- MTHFD2 (methylenetetrahydrofolate dehydrogenase (NADP+ dependent) 2, methenyltetrahydrofolate cyclohydrolase)
- COL1A1 (collagen type I alpha 1 chain)
- BLTP2 (bridge-like lipid transfer protein family member 2)
- JUN (Jun proto-oncogene, AP-1 transcription factor subunit)
- ABCA6 (ATP binding cassette subfamily A member 6)
- ABCA5 (ATP binding cassette subfamily A member 5)
- CALM1 (calmodulin 1)
- FDFT1 (farnesyl-diphosphate farnesyltransferase 1)
- TMEM132A (transmembrane protein 132A)
- PTPN22 (protein tyrosine phosphatase non-receptor type 22)
- CEP76 (centrosomal protein 76)
- ID4 (inhibitor of DNA binding 4)
- IL15 (interleukin 15)
- IQGAP1 (IQ motif containing GTPase activating protein 1)
- OGFRL1 (opioid growth factor receptor like 1)
- CCDC91 (coiled-coil domain containing 91)
- ASIC2 (acid sensing ion channel subunit 2)
- APRT (adenine phosphoribosyltransferase)
- CDKN2D (cyclin dependent kinase inhibitor 2D)
- DICER1 (dicer 1, ribonuclease III)
- FERMT2 (FERM domain containing kindlin 2)
- KNG1 (kininogen 1)
- AGL (amylo-alpha-1,6-glucosidase and 4-alpha-glucanotransferase)
- ANXA2P2 (annexin A2 pseudogene 2)
- ACSBG1 (acyl-CoA synthetase bubblegum family member 1)
- GABPB1 (GA binding protein transcription factor subunit beta 1)
- ITGB6 (integrin subunit beta 6)
- ATP6V1C1 (ATPase H+ transporting V1 subunit C1)
- PPP2R5D (protein phosphatase 2 regulatory subunit B'delta)
- PLCE1 (phospholipase C epsilon 1)
- ZNF821 (zinc finger protein 821)
- MPP3 (MAGUK p55 scaffold protein 3)
- APEH (acylaminoacyl-peptide hydrolase)
- TSKU (tsukushi, small leucine rich proteoglycan)
- EPCAM (epithelial cell adhesion molecule)
- ID3 (inhibitor of DNA binding 3)
- LHCGR (luteinizing hormone/choriogonadotropin receptor)
- BCR (BCR activator of RhoGEF and GTPase)
- EPHA3 (EPH receptor A3)
- ATXN2L (ataxin 2 like)
- IL22RA1 (interleukin 22 receptor subunit alpha 1)
- NUS1P3 (NUS1 pseudogene 3)
- HNF4A (hepatocyte nuclear factor 4 alpha)
- CHKB (choline kinase beta)
- SEL1L3 (SEL1L family member 3)
- HNRNPA3 (heterogeneous nuclear ribonucleoprotein A3)
- RECK (reversion inducing cysteine rich protein with kazal motifs)
- DDX31 (DEAD-box helicase 31)
- AKT1 (AKT serine/threonine kinase 1)
- APIP (APAF1 interacting protein)
- BORCS6 (BLOC-1 related complex subunit 6)
- NRP1 (neuropilin 1)
- CLN5 (CLN5 lysosomal BMP synthase)
- CLN8 (CLN8 transmembrane ER and ERGIC protein)
- GAPVD1 (GTPase activating protein and VPS9 domains 1)
- TOP2A (DNA topoisomerase II alpha)
- PROS1 (protein S)
- EYA2 (EYA transcriptional coactivator and phosphatase 2)
- AK2 (adenylate kinase 2)
- FBXO9 (F-box protein 9)
- FUBP1 (far upstream element binding protein 1)
- LMX1B (LIM homeobox transcription factor 1 beta)
- DBI (diazepam binding inhibitor, acyl-CoA binding protein)
- CDC45 (cell division cycle 45)
- B9D2 (B9 domain containing 2)
- ANAPC5 (anaphase promoting complex subunit 5)
- DNMT1 (DNA methyltransferase 1)
- PTPRC (protein tyrosine phosphatase receptor type C)
- ZNF451 (zinc finger protein 451)
- ALDH18A1 (aldehyde dehydrogenase 18 family member A1)
- FN1 (fibronectin 1)
- PPIL2 (peptidylprolyl isomerase like 2)
- CCDC92 (coiled-coil domain containing 92)
- TM9SF1 (transmembrane 9 superfamily member 1)
- ANXA2P1 (annexin A2 pseudogene 1)
- ITGB5 (integrin subunit beta 5)
- BAZ2B (bromodomain adjacent to zinc finger domain 2B)
- PPFIBP2 (PPFIB scaffold protein 2)
- DBH (dopamine beta-hydroxylase)
- NPHP4 (nephrocystin 4)
- ITCH (itchy E3 ubiquitin protein ligase)
- CPD (carboxypeptidase D)
- TP53BP1 (tumor protein p53 binding protein 1)
- STX16 (syntaxin 16)

Down-regulated or lower (53):
- HEBP1 (heme binding protein 1)
- CILP (cartilage intermediate layer protein)
- AAGAB (alpha and gamma adaptin binding protein)
- ASGR2 (asialoglycoprotein receptor 2)
- DNAJC1 (DnaJ heat shock protein family (Hsp40) member C1)
- ARHGAP35 (Rho GTPase activating protein 35)
- CCHCR1 (coiled-coil alpha-helical rod protein 1)
- ELK4 (ETS transcription factor ELK4)
- HLF (HLF transcription factor, PAR bZIP family member)
- CLCNKB (chloride voltage-gated channel Kb)
- SHTN1 (shootin 1)
- GATA3 (GATA binding protein 3)
- HADHA (hydroxyacyl-CoA dehydrogenase trifunctional multienzyme complex subunit alpha)
- ARFRP1 (ARF related protein 1)
- APOC4 (apolipoprotein C4)
- GAP43 (growth associated protein 43)
- ASXL2 (ASXL transcriptional regulator 2)
- CLSTN3 (calsyntenin 3)
- AKAP9 (A-kinase anchoring protein 9)
- P4HA2 (prolyl 4-hydroxylase subunit alpha 2)
- GPR161 (G protein-coupled receptor 161)
- LSM14A (LSM14A mRNA processing body assembly factor)
- HLA-DRB6 (major histocompatibility complex, class II, DR beta 6 (pseudogene))
- IFNA2 (interferon alpha 2)
- CASKIN2 (CASK interacting protein 2)
- BRCA2 (BRCA2 DNA repair associated)
- CCDC25 (coiled-coil domain containing 25)
- CD1B (CD1b molecule)
- NVL (nuclear VCP like)
- HLTF (helicase like transcription factor)
- ANKRD49 (ankyrin repeat domain 49)
- BTD (biotinidase)
- DKC1 (dyskerin pseudouridine synthase 1)
- ANKRA2 (ankyrin repeat family A member 2)
- C6orf62 (chromosome 6 open reading frame 62)
- WIPF2 (WAS/WASL interacting protein family member 2)
- DPT (dermatopontin)
- NET1 (neuroepithelial cell transforming 1)
- CDH6 (cadherin 6)
- B4GALT7 (beta-1,4-galactosyltransferase 7)
- EVA1B (eva-1 homolog B)
- GNAI3 (G protein subunit alpha i3)
- CADM4 (cell adhesion molecule 4)
- ATP6V0E1 (ATPase H+ transporting V0 subunit e1)
- APC (APC regulator of Wnt signaling pathway)
- AP1M2 (adaptor related protein complex 1 subunit mu 2)
- REX1BD (required for excision 1-B domain containing)
- ABHD2 (abhydrolase domain containing 2, acylglycerol lipase)
- DECR2 (2,4-dienoyl-CoA reductase 2)
- DNAJA2 (DnaJ heat shock protein family (Hsp40) member A2)
- MARS1 (methionyl-tRNA synthetase 1)
- CCL22 (C-C motif chemokine ligand 22)
- MRPS16 (mitochondrial ribosomal protein S16)
